ARFRP1
Homo sapiens, CM4AI KOLF21J CRISPRi Gene Perturbation Atlas, Harmonizome

Up-regulated genes (193):
ACAN ACSM1 ADRA1B ALLC AMBRA1 AMH ANGPTL3 ANKRD62 APOBEC4 APOC4 APOL6 ARMC12 ARRDC5 ARSJ ART1 ASB12 ASIC4 ATG16L1 ATP8A2 AVPR1A B4GALNT2 BEST3 C1QTNF1 C3AR1 C8orf74
CABP4 CALHM1 CARD9 CBY2 CCL5 CCNI2 CDKN3 CEACAM21 CEACAM6 CENPF CHADL CHTF8 CLDN2 CMPK1 CNGB1 CNNM3 CRYAA CRYBB3 CTSE CTXND2 CYP3A4 CYP4A11 DDX43 DDX53 DMP1
DNAJC22 DNASE1L2 DRP2 ENTPD3 ERICH5 FAM107A FAM43A FBXL22 FBXO40 FOXC1 FOXI2 FSIP1 FUCA2 GABRG1 GATA4 GATA5 GH1 GJA3 GLP2R GLRX3 GLYAT GNB2 GOLGA8J GPD1 GPR52
GPR55 GPRASP2 H3C14 HBA1 HRH3 IDH3G IGIP IL19 IL2RG IL5 ISLR2 ITGA8 IZUMO3 KCNA6 KCTD4 KISS1 KLF18 KLK11 KRT15 KRT24 KRTAP5-8 LIPF LRTM3 MAPK8IP2 MEIG1
MIIP MMP12 MMP15 MPP4 MRC1 MROH2A MS4A4A MTERF1 MTURN MUC13 MYPN NDNF NDP NEU4 NR1H4 NUTM2D NXNL1 OAZ3 OLAH OR13A1 OR7D2 OSM P2RX1 PCARE PCDHA7
PCDHAC2 PCM1 PCP2 PDE12 PDF PDLIM3 PGR PKD2 PLA2G4D PLIN1 PLVAP PRB4 PRM1 PROP1 PRSS38 PSKH2 PSTK RDH8 RNF112 RNF224 RNF225 RTN3 SAG SCFD1 SELP
SERPINA5 SERPINB3 SERPIND1 SFT2D3 SFTA2 SIM1 SIRT2 SLC16A6 SLC35G6 SLC43A2 SLC7A6OS SLCO1C1 SMC6 SPHK1 SPINK13 SPMIP3 SPRY1 ST3GAL1 STH STING1 TAPBPL TBX21 TCAF2 TDRD12 TFAP2B
TMPRSS4 TPSD1 TRAF3IP3 TSGA13 TUT4 TWIST1 UROC1 USP50 VTI1A WDR87 WDR97 XAB2 XKR3 ZBED6 ZMYND12 ZNF112 ZNF132 ZNF804B
